Gene list: BRD-K76337122
Species: Homo sapiens
Database: Harmonizome dataset LINCS L1000 CMAP Chemical Perturbation Consensus Signatures
Set type: small molecule perturbation
Association: gene-small molecule associations by differential expression of gene following small molecule perturbation
Measurement: gene expression by L1000 assay

Increased expression (269):
LMO1, PLOD1, YKT6, XRCC6, KRT3, ROGDI, PPP2R5D, CERK, SGSM3, TRIM46, NKX2-8, SSBP3, GPC1, SELENOW, CLSTN1, CACNA1I, CD1D, AP2S1, PADI4, CLTCL1, SAE1, BSCL2, RECQL4, P3H2, KPTN,
LEFTY1, TPD52L2, NCAPH2, GSK3A, PTOV1, SMG6, SGF29, CHPF, ASIC3, LIMS2, KIAA0513, TUBGCP2, ABCA7, CTNNBIP1, IMPA2, SLC2A4RG, NTAN1, APLP1, KIF17, P4HA1, MAN1B1, TNIP1, PCBP3, AGPAT1, GRHPR,
NPAS1, POLE, VAMP3, DTX3, FRS3, MTCH1, ADAMTS7, RPS6KB2, MYL9, P4HA2, PPP2R5B, SLC25A1, LZTR1, CDK5, DLX4, SYP, PLPPR2, PRKAR1B, APBB1, WRAP53, EVX1, GSTM2, HDAC3, TNFSF13, ACADVL,
CELSR3, MAP3K10, NCF1C, ACTN3, ATP13A2, PTPA, COPS7B, ABCF3, HIF3A, SGCA, DNM1, CHRNG, S1PR2, POLB, NTN1, L1CAM, TADA3, MAST3, PRG3, HPCAL1, PIMREG, SCPEP1, PKD1, DNM2, KLHDC3,
PMM1, ADGRB2, LYST, KCNAB3, NTN3, ABHD8, SLC9A1, TP53I11, G6PD, MAPKAPK2, EXTL1, SH3BGRL3, CSDC2, SV2A, RND2, MYH7B, FXR2, FGFR3, SLC16A8, DUSP26, TRIM17, IRF3, MIIP, TSPAN4, MMP17,
LLGL1, CAPN10, MGAT1, PLPPR3, RANGAP1, KCNQ1DN, AAMP, BCL11B, WDR62, STARD3, SUN2, CDR2L, PDK2, AZU1, POLD1, TMEM59L, TSPAN7, INA, FXYD7, XRCC3, UNC119B, LTA4H, RUSC1, TCEA2, TAB1,
IFI30, BCORL1, GDI1, PKMYT1, PLCB3, BBLN, ELK1, KIF3C, ANXA6, ETNK2, MEA1, CUL9, SIX5, ANKZF1, ARHGEF18, PROP1, CLCN1, POMT1, TAOK2, TMEM184B, FLT3, RNASE2, PDZD7, ABHD17A, SLC4A3,
CBX7, CLIC3, INSRR, FAM53B, NACAD, DGKZ, BRSK2, SLC7A5, PRKACA, HIVEP3, PNPLA6, RING1, IL11RA, NDRG1, PTCRA, SLC5A6, CRHR1, PITPNM1, SSNA1, PIP5K1C, TOM1L2, CDKN1C, OTUB1, CHRNE, ASB6,
GMPPA, LDLRAP1, AKR1A1, GIT1, MAST2, HPCAL4, TEF, NRXN2, SLC26A6, PLXNB2, GUCY2D, THRA, CD2BP2, UCP3, SNTG2, CSNK1G2, CLASRP, AMPD2, MICA, RABAC1, FASTK, TBX10, CA4, GAL, SCN4A,
CARS2, GRAP2, USP5, CHRD, TIMP2, MAST1, AMBN, STX10, SNTA1, ASMT, H1-10, HDAC5, IFT27, LMF2, GCAT, CKAP4, GALR2, TAFAZZIN, GP1BB, EHBP1L1, NINL, TOM1, SMPD1, SULT4A1, GPR37L1,
SLC6A9, OLFM1, PBXIP1, KCNG1, SCAMP5, APLP2, S100A5, CYP46A1, PRPF6, ATAD3A, ARFGAP3, CYTH1, GDF2, FOXN1, MBD3, TBC1D13, DGKD, CLCNKB, GDPD5

Decreased expression (206):
TYMS, SCAF8, MRPS30, DUSP4, SPRY1, MYC, TIMM17A, CDC14B, ZNHIT6, DNAJC16, ZNF12, TGIF1, CKS2, SS18, SETD6, DCUN1D1, DCPH1, UTP11, WEE1, TFB2M, RUFY3, SMNDC1, CD84, WARS2, MRPL13,
TUBGCP4, PPP1R9A, PSG1, ETV5, KRAS, CBFB, NFKB1, FRMD4B, SLC35D2, TARS1, RTRAF, SIAH1, DCTN6, DELE1, CCZ1B, FGG, FGA, PDZD8, LIMS1, CDK17, BTG3, SOS1, ATF1, PSMD12, STAU2,
GSTCD, GMNN, FGB, EEF1E1, DCTN4, GABPB1, BHLHE41, FASTKD3, DCP1A, ANAPC10, TMEM267, PSMG2, IER3IP1, HOXA10, PAIP1, TFCP2, MGAT2, UTP25, YIPF6, ANXA7, THG1L, SFPQ, PPIF, ADNP, ZNF354A,
PIGC, HOXB6, YTHDF2, ZNF227, RXYLT1, FKTN, PEX12, REV1, EIF3J, SUZ12, TRIM66, RNF39, ZNF770, NDUFAF4, SNUPN, RBM41, ZNF195, TIMM9, IL20RA, DR1, MRPL39, PCLAF, MRPS28, STAT5A, REV3L,
USP16, DYM, NAA15, RNF139, NME6, FASTKD2, VWA8, TEFM, GTPBP8, SNRPD1, TMEM50A, TRMT11, OSMR, TXNL1, ZSCAN9, SNAPC3, PLXDC1, ZNF271P, ACTR8, FGL1, PRRX1, NME5, RBBP8, PSMC6, TANK,
PSMA3, GAREM1, ZNHIT3, FZD6, LAMTOR3, SLC39A6, TOGARAM1, NUP153, SKAP1, IPO7, RASA2, BAZ1A, HNRNPR, RASSF9, KRR1, EOGT, GK3, OLR1, TLK1, LYRM2, ANO1, EGFR, RNF138, ETV1, AHR,
CCDC91, ATXN7, CNOT6, AP5M1, GUCY1B1, RMND1, ZNF430, HOXB5, NPM1, GATAD1, RTCA, UBE2D2, RPL35A, TNFRSF9, ATG14, NFAT5, RFK, KCNA1, RBMX, WDFY3, DNAJC24, MTX2, OLAH, YAF2, MCTP2,
MAIP1, RELN, MED21, COMMD10, ZBTB35, LPAR6, RPL10A, PYROXD1, LANCL2, WDR82, ESF1, TAS2R4, PDE4D, GMEB1, GAB1, CLOCK, TMEM87A, HTR2B, NUBPL, KIF5B, DUSP12, ARMC1, NUP54, CSNK1G1, LSM8,
TRIM22, HOXB7, PBK, EGR2, ZNF426, MINDY2
